# MGS1225 Murine age9to12wk heart oral dose fatty acid trilinolein v control GSE30495

Organism: Mus musculus
Source: Enrichr library SysMyo Muscle Gene Sets
Set type: genes differentially expressed in disease samples or models against controls
Resource: http://sys-myo.rhcloud.com/

Up-regulated or higher (171):
Klf10 Rasal2 Calr3 Syde2 Ctla2b Bmp4 Atosa Cldn5 Zfp612 Entpd1 Ucp2 Serpine1 Ppip5k2 Echdc2 Susd6 Maco1 Aqp1 Slc46a3 Etfbkmt Chac1 Cyp27a1 B230354K17Rik Slc43a3 Lyve1 Hmgcs2
Tacc2 Mgst1 Gstt2 Angptl4 Slc25a34 Abhd1 Id3 Zfp760 Sptssa Sox18 Fkbp10 Arhgap20 Smad6 Mettl28 Ypel3 Aldh1a1 Dleu2 Gsta3 Josd2 Ube2h Slc47a1 Rbp7 Hlf Klf3 Iigp1
Herpud1 Ier3 Adam21 Khnyn Hmox1 Ppp1r3g Pgm2l1 Shld1 Slc25a22 Art5 Npc1 Slc25a20 Rtn2 Arc Bckdk Lgals4 Kank3 Dcaf6 Cpt2 Tspyl4 Ahsg Tbx5 Asb4 Pole2 Mxi1
Arid5a Six4 Eci1 Adcy4 Ctdsp2 Slc37a1 Fbxo31 Sh2b3 Pold2 Stx2 Chd6 Gcc2 Cyp4b1 Elmod3 Atg16l2 Aox1 Mrln Hsd17b11 Rc3h1 Sgcg Tmem50a Ccl11 Timp3 Gclm Ces1d
Mgll Tmt1a Tango2 Fmo2 Mbd1 A630072M18Rik Wdr45 Rsrp1 Ca4 Ccrl2 Ccdc71l Zfp874b Msc Tmem41a Fbxo32 Cd48 Cry1 Ucp3 Pank1 Fdft1 Mettl23 Art3 Hycc2 4930481A15Rik Plin2
Pdk4 Acot1 P3h4 Selenbp1 Lrig1 Medag Aldh9a1 ADSS Cnpy2 Fcgr3 Retsat Lama2 Txnip Ramp2 Hpgd Sat2 Csdc2 Klhdc3 Slc22a5 Comt Trmt5 Pcp4l1 Card19 2500002B13Rik Osgin1
Ptp4a1 Spata1 Cat Zfp748 Hsd11b1 Ppp1r13b Ccng2 Isyna1 Glul Vwc2 Plin4 Ech1 Abhd4 Map7 Gm28523 Eci2 Tspyl1 Ca11 Lipe Arrdc3 Tmtc1

Study: GSE30495
